Organism: Homo sapiens
Source: Harmonizome dataset RummaGEO Drug Perturbation Signatures
Set type: drug perturbation
Association: gene-drug perturbation associations by differential expression of gene following drug perturbation
Measurement: gene expression by RNA-seq

Increased expression (660):
ABCA2, ABHD15, ABHD2, ABHD3, ABHD6, ABI1, ACBD5, ACD, ACOXL, ACSL1, ACSS1, ADA2, ADAM10, ADAM23, ADAM9, ADCY1, ADIPOR1, ADPGK, ADRB2, ADTRP, AEN, AGAP3, AGMAT, AGO4, AGPAT3,
AIM2, AKTIP, ALDOB, AMPH, ANAPC13, ANKRA2, ANKRD39, ANKRD46, ANKZF1, APBB1, APIP, APLP2, APOL1, APPL2, ARHGAP12, ARHGAP22, ARHGAP32, ARHGDIB, ARID5B, ARL4C, ASAH1, ATP2B1, ATP6V0E1, ATP6V1C2, ATP6V1G1,
B4GALT5, BCL11B, BCL2L1, BHLHE40, BLTP2, BMP6, BMP8B, BMPR1A, BNC2, BOD1, BPNT1, BRD1, BRD8, BRINP2, BRSK1, BTBD3, BTG2, C1orf54, C3AR1, C3orf52, CAB39L, CALCOCO1, CAMSAP1, CAPRIN2, CARNS1,
CASTOR2, CBLN2, CCDC127, CCDC150, CCDC50, CCDC78, CCDC86, CCL2, CCL3, CCL3L1, CCNB3, CCNG1, CCNL2, CCR1, CCR5, CD200R1, CD302, CD48, CDC42SE1, CDH2, CDON, CDPF1, CDSN, CDV3, CEACAM1,
CECR2, CERS2, CHD7, CHI3L2, CHIC1, CHMP7, CHPT1, CIART, CISD1, CLCN6, CLDN15, CLDND1, CLIC2, CLIP3, CLTA, CNKSR3, CNNM3, CNNM4, COL11A2, COL24A1, COMMD6, COQ2, CPT1A, CPT1B, CR2,
CREG1, CRLF1, CRTAC1, CRYBB1, CSGALNACT1, CSGALNACT2, CSRNP2, CSTB, CTC1, CTSF, CTSK, CXCL12, CXCR4, CYP51A1, CYRIB, CYTIP, DAPK1, DAPP1, DCAF8, DCTN4, DDAH1, DDB2, DDIT4L, DDX11, DDX39B,
DENND11, DENND1C, DENND2B, DEPP1, DIAPH2, DIP2A, DNAJB6, DNAJC10, DNAJC16, DNMT3A, DTNA, DTX3, DUSP5, DYRK1A, DYRK2, E2F5, EDA2R, EDEM1, EEF1A1, EEF1B2, EI24, EIF1, EIF3H, EIF3L, EIF4A2,
EIF4B, EIF4G3, ELMO1, EML6, ENDOD1, ENO2, ENPP5, ENTREP1, EPDR1, ERGIC1, ETS1, EZH1, FAM117A, FAM120A, FAM168B, FAM219B, FAM222B, FAM43A, FAM78A, FANCA, FASN, FBXO10, FBXO2, FBXO33, FCHSD1,
FCMR, FDFT1, FGD4, FLCN, FNDC3B, FOXJ2, FOXO4, FOXP2, FRMD3, FXR1, GABARAPL1, GABRR2, GADD45A, GALNT11, GALNT18, GDPD3, GET1, GIGYF1, GLMP, GLUL, GNPTAB, GNS, GOLGA6L9, GOLGA8A, GOLGA8B,
GOLM1, GREB1, GRHL3, GSDMC, GSDME, HADHB, HAVCR2, HBP1, HDAC4, HECA, HMGCR, HMGCS1, HMOX1, HNRNPH1, HOMER1, HOMER2, HP1BP3, HPCAL4, HPS4, HRK, HSD17B11, HSDL2, HSF4, HSPBAP1, ICAM1,
IER5, IFI16, IGFBP3, IKBKB, IL16, IL24, IL2RG, IL6R, INA, INKA2, INSIG1, IRS2, ISCU, ITGA8, ITGAL, ITPKB, ITPR3, ITPRIP, JAK1, JAKMIP2, JARID2, JKAMP, KAZN, KCMF1, KHDC4,
KHNYN, KIAA0319L, KIAA1217, KIAA1549, KIF1C, KIF3C, KIF6, KLC3, KLF15, KLF6, KLHL21, KLHL29, KLHL36, KLHL6, KLRC1, KRT15, LAMC1, LAPTM4A, LARS1, LCE1E, LILRA2, LITAF, LMBR1L, LOC102724023, LONP1,
LPIN2, LRRN1, LRRN2, LTAP1, LUC7L, LY86, LY96, M6PR, MAF, MAFG, MAGEC3, MAML2, MAN1A1, MAP3K12, MAPK13, MAPK6, MAPT, MARCHF10, MARCKS, MEAF6, MERTK, METTL3, MFHAS1, MGAT4A, MICAL2,
MORF4L1, MRNIP, MROH1, MROH6, MRPS5, MRPS6, MSMO1, MSR1, MTAP, MTCL1, MTMR12, MTSS2, MTURN, MYBPC1, MYCBP2, MYLIP, MYO1D, MYO5A, MYO7A, MZF1, N4BP2L1, NAAA, NAE1, NAP1L4, NATD1,
NAV2, NBPF10, NBPF14, NBPF15, NCAM2, NDNF, NDST1, NECTIN3, NEGR1, NEK6, NEMP1, NFATC4, NFE2L1, NFE2L2, NFE2L3, NGRN, NINJ1, NIPA1, NLRP1, NLRP4, NLRP5, NPC1, NPC2, NPHP3, NPIPA2,
NPPC, NRBP1, NREP, NRN1, NUAK1, NUAK2, NUDT17, OAS2, OIP5, OPN3, ORAI2, OSBPL2, OSTM1, OTUD1, PABPC1, PAIP1, PARD3B, PARM1, PARP6, PBX2, PCBP2, PCDH1, PCDH9, PCDHA4, PCED1B,
PCID2, PCMTD2, PCP4, PCYOX1, PDCD4, PDE1B, PELI1, PEX2, PFKM, PHLDA3, PIGF, PIK3IP1, PIP5K1A, PLA2G15, PLAC8, PLCL1, PLXND1, PM20D1, PNKD, POGK, POGLUT2, POGZ, POMT1, PPFIBP2, PPM1D,
PPP1R16B, PPP2R5B, PPT1, PRG2, PRKACB, PRKD2, PRNP, PRR29, PSMB5, PTPRD, PTPRF, PTPRM, PTTG1IP, PVR, RAB10, RAB11FIP1, RAB12, RAB18, RAB29, RAB3IL1, RABGGTB, RAPGEF1, RASGEF1B, RASSF3, RASSF4,
RBM5, RCN1, RCSD1, RDH11, REPS1, RESF1, RFFL, RGL2, RHPN2, RINL, RND3, RNF10, RNF103-CHMP3, RNF122, RNF149, RNF19A, RNF216, RPL10A, RPL11, RPL12, RPL14, RPL15, RPL19, RPL21, RPL23,
RPL23A, RPL26, RPL27A, RPL32, RPL36A, RPL37, RPL39, RPL4, RPL5, RPL6, RPL7, RPS12, RPS13, RPS15A, RPS20, RPS24, RPS27, RPS27A, RPS27L, RPS3A, RPS4X, RPS6, RPS7, RPS8, RRAGC,
RRAGD, RTL5, RYK, S100A11, SC5D, SCARB1, SCD, SCNN1G, SEC11A, SEC31B, SEL1L, SEMA6D, SENP5, SERPINB6, SERTAD2, SESN1, SESN3, SETD3, SGK1, SGSH, SHISA4, SIDT2, SINHCAF, SIRAL2, SIRPA,
SIRT2, SKI, SLAMF7, SLC17A5, SLC25A23, SLC25A38, SLC2A1, SLC2A13, SLC2A3, SLC35H1, SLC37A3, SLC38A7, SLC49A4, SLC66A1, SLC7A6, SLC7A7, SLC9A9, SMARCC2, SMCR8, SMIM29, SNN, SNX12, SNX18, SP4, SPATA6,
SPMIP1, SQLE, SREBF2, SRSF5, SSUH2, ST13, ST3GAL1, ST3GAL5, ST8SIA4, STARD9, STAT2, STAT6, STAU1, STOX1, STRADB, STS, SUGP2, SULF1, SUMF1, SUN1, SYCP3, SYNE3, SYNGAP1, SYPL1, TAB2,
TANC2, TBC1D1, TBC1D9B, TELO2, TEX261, TFRC, TGFBR1, TGFBR2, TGOLN2, TIMP2, TK2, TLR6, TM2D3, TM7SF2, TM7SF3, TMBIM1, TMED4, TMEM192, TMEM43, TMEM59, TMEM63B, TMEM87A, TMPRSS15, TNFAIP3, TNFRSF10A,
TNFRSF10B, TNFRSF10D, TNFRSF21, TNFSF10, TNRC6A, TPCN1, TPRG1L, TPT1, TRAF5, TRIM22, TRIM37, TRIO, TRPM8, TRPS1, TRPV3, TSGA10, TSHZ1, TUBA1A, TWSG1, UAP1L1, UBE2G2, UBE2W, UBE2Z, UBE3C, UBE4B,
UBQLN4, UBTD1, UBXN8, UGCG, ULK1, ULK3, UNC119, VEPH1, WASHC2A, WDR19, WHRN, WNK2, WWC3, XKR3, XPC, YBEY, YBX3, YIPF1, YPEL2, YPEL3, ZBTB10, ZBTB40, ZCCHC3, ZDHHC11, ZDHHC11B,
ZDHHC8, ZFAND5, ZFP36, ZFP36L1, ZFTA, ZHX2, ZNF740, ZNF821, ZNF862, ZNFX1

Decreased expression (754):
CENPA TAX1BP3 HLA-DRA KIF23 TGFBR3 EPHX2 KDELR1 XPO7 TBC1D4 PHF14 SH3RF1 C12orf57 IKZF1 TBXA2R APOL6 MYOM2 DAB2 MTMR7 ANXA5 TSC22D3 PLK1 APOL3 SEC24D NEK2 ARHGAP31
CXCL9 MYO5B SLC7A5 MSN IGLL5 CACNB3 TES ATXN7L3B RACGAP1 RBM8A NDUFS2 GTSE1 ATP8B2 FABP5 LPCAT4 SRP14 UBA5 HMGN2 TREML2 TMEM39A ADM HLA-DMB LMO7 PARN IL18R1
SLC1A4 SF3B3 PCYT1A TENT5C VIPR1 NFKB1 PSD3 LDLRAD4 ARL6IP5 PAPSS1 SAV1 GORASP2 TM9SF3 TPBG HSPA5 ZCCHC24 HRH2 PFKFB3 KLF13 ARHGAP18 ZNF583 C1orf226 TACR1 VPS45 GLDC
MKI67 SRPRB NCAPG2 FAM90A24 SRI CTHRC1 C3orf70 UBE2QL1 CDC20 DOK4 RALB PARVG CNTN1 OSBP POLR1F BBS2 MPP2 VAMP2 ATP6V0A1 VPS37A PROC IMMT HIP1 SHTN1 CCNC
CYSLTR1 TOX4 FECH EEF2K SPNS1 ANGEL1 KCNA1 SLC24A1 USP22 EMP1 ANKFY1 FIGN CCNA2 NIPAL3 DKK1 SLCO3A1 XYLT1 GFI1 C5 PKN3 NEURL1B COPA HAUS1 EHBP1L1 CREB3L2
PRPF38B C2CD2L LAMP5 RWDD2B SLC15A3 HMGB2 SMC1A EIF3M HERPUD1 ZNF462 TBC1D9 MLKL HLA-DRB3 TYMS TPGS2 TCF19 AP2S1 C1R CEMIP2 IQGAP3 IQGAP1 RPN2 TMEM9B SPCS1 CHRNA5
CLDN10 PRR5L GMPS GALM CCDC102A STIL RAD51D PDLIM1 CAPN2 SDC2 REEP5 SLC25A20 PLEK EIF4H SRGN KANK1 PSTPIP2 TJP2 LRRC59 APOBEC3B MBD4 CAP1 VCL PROB1 ARHGAP42
KLHDC10 ZNF467 HNRNPC INCENP SPCS2 UNC13A MYO1B MOXD1 POLR2A PPP1R9A ANP32E LAMB3 SF3B2 RBM23 PHLDA1 CNTNAP2 SEC23B ZNF215 IFT70A CAV1 AMOTL1 MX2 RUVBL1 CIITA DDIT4
ADAMTS15 NOTCH2NLB KDELR3 HLA-DPA1 NCMAP MAGT1 PTGR2 RRM1 SMTN WLS MAL2 GNB4 MEF2C EFHC2 CX3CR1 RPP40 DROSHA TGFA RUNX1 WDFY2 UAP1 KIFC3 LY6E UBE2H PCDHGC3
ZBTB7C LRFN4 FBXO5 TMCC3 PDGFD ANXA4 MPC1 RRM2 RWDD2A UGT2B17 ARL15 KIF21B NOL11 SPC25 LGALS3BP P2RY6 LANCL2 WARS1 FUCA1 CDC25B SLC35B4 OSBPL1A ATXN7L1 GALNT14 UBE2G1
SPTBN1 BAZ1A PTMA ARK2C TNIK NIBAN1 BMF DNMT3B CRTAP AHNAK HHLA2 LHFPL2 IL21R IDH2 E2F8 ANP32B LRP8 TMEM106C SMOC1 FTH1 GBP1 LDHA HOXB7 TRAF3IP3 PCCB
CD276 CNTNAP1 SAMHD1 WDR37 LRIG3 PDIA3 HEY2 COPG1 PLOD2 P4HA2 RBM12 BTG1 CORO1B TRDMT1 MGST3 HOOK1 RSPH3 SCN3A TMEM63C GOLGA8S TUBG1 SLFN11 CTTNBP2 POLR3K RAPGEF3
HOOK2 KIF20A ZNF629 NUCB2 MGARP PPFIBP1 NPNT EPAS1 RRAS GLTP TUBG2 MYD88 PM20D2 SERP1 WDR1 PKN1 TMSB4X DHDDS CAPN14 SUB1 RGS4 GFM1 PLEKHA7 HNRNPUL2 STYXL2
TACC1 CYFIP1 AIRIM TASP1 AURKA AP2M1 CTDSPL SLFN5 TUBGCP3 AGK CALCRL DCC NQO1 ADGRG1 TRMT5 EAF1 NT5E MAPKAPK2 HSPB1 PDIA4 PTMS CNN2 C1RL ZBED11 DDR2
SH3KBP1 STING1 CHST12 DDB1 UACA SLC44A1 ARG2 SLC33A1 MYCBP DGKD PIGM DENND3 AKR1B1 SSR1 ARHGEF3 BTN1A1 CD300A SERBP1 MMD C1orf21 MYO18A SLC35F2 ATP2B4 TXNDC5 SSR3
PDGFB MICAL1 TSPEAR TKTL1 LGALS1 PIM2 CAV2 HJURP ANTXR1 GYG1 EIF2AK4 ERI2 KCNS3 NAT10 TMT1A PTPN7 GLE1 RNF103 ARPC5 DCAF12 CTDSP2 PMEL LUC7L2 PDLIM5 SNRPA1
MAP3K20 AMPD3 NFYC MYOZ1 SLC46A3 GPRC5D ATP1A4 GBP6 LRRC8C RASA3 TEX2 NAV1 FCGR2B SAE1 PDIA6 GSTM4 PRXL2B ZMIZ1 CDCA3 SPTAN1 BIN2 LAP3 GIPC1 MAGOHB SULF2
ZMAT2 TRIM14 BUB1B MAP2K1 ADD2 RAB3IP DNAJC3 DPEP2 HLA-F ARHGEF9 SSRP1 MANF HNRNPD MB MTMR1 IL17RC RTF1 CFH ARL2BP PKM ACTR1A P2RY10 CELF2 IGSF11 SRP68
SLC30A5 MLLT6 MYH7B LMNB1 RDH14 ASAH2B TPM4 VOPP1 TSPAN13 ITGB1BP1 ADGRG5 FRMD6 KLHL3 KIAA0040 RGS2 ERCC6L2 DERL2 SLC24A3 SPATS2 SULT1A3 KCNA5 SELENOT FCER1A IL32 GPC4
MYO5C ADAMTS3 MACF1 HLCS SVIL EMP2 MTHFD2 HDAC9 FLNA LAIR1 CASP2 SERPINH1 GLIPR2 DYNLL2 FHOD1 HMGN4 KHDRBS1 ERC2 E2F7 DCAF7 P2RX1 KIAA1549L DAZAP2 JRK EHD3
RNPEP PEA15 UBR7 CEACAM21 NRCAM CKS2 TLN2 CDCA8 FN1 GPR55 MAP4 GGA2 SEPTIN8 ACTG1 NANS CKAP4 GLCCI1 SNTB1 CMBL CYP2J2 STAP2 SULT1A4 PLA2G4C ASB2 ISG20L2
SEPTIN9 WASF1 TMED10 NUCKS1 UFSP2 MTMR10 SEC61A1 HBD HNRNPK MAVS NTRK2 MAPRE1 HMGB3 PCDH12 VDR MGLL CCDC69 BTC APOBEC3G APEX2 TNS3 CCL5 SH3BP5 HBEGF NUS1
SLC1A5 TMEM178B C6orf89 ADGRE5 FBXL7 PPP1R3G PERP POTEF CLSTN2 NUDT3 SRPK2 ESRP1 KCNH8 MYL6 RAI14 BUB1B-PAK6 SFMBT2 ZCCHC10 USP54 NCF1 PARP4 HUNK SND1 CDC42EP4 GSTO1
TXNIP PPP1R10 WDR3 H3-3B IL4I1 RTKN2 PPIC C1orf74 SRP54 GOLIM4 DSE CS PTPRA APOBEC3C GRSF1 GNPDA1 PRKCB SIPA1L1 CRYBA2 SLC16A14 HECW1 MKRN1 LOXL4 ARF3 PEF1
BHLHA15 CMTR1 TASL EPB41L1 PKP2 MCTP2 SLCO5A1 PLEKHA2 TDRD15 CD109 BLNK ADAM8 SRSF1 PLXNB1 BZW2 TSPAN33 TDRD5 ARID1A DSG2 FAM162A TIMP1 PRKCA KLHL42 NIP7 C1orf198
SPTSSA SPAG7 NUSAP1 HLA-DRB1 SOX2 TFAP2C NDUFV2 CPSF3 FGD6 LEFTY2 ARFGAP3 RTL9 PRKCQ CCNB1 PPP1R18 PLEKHH3 CES2 ARSI STAT3 ARRDC4 CCDC149 NLRP7 EHD4 RUNX2 B4GALT1
APOBEC3F TDO2 SNRPD2 REXO5 CYTH4 WDR76 PLS3 C19orf67 DLG5 BASP1 YWHAH CDK5RAP2 ALDH9A1 PHLDB2 CCN2 TBX15 STARD8 BIN1 KIF4A CMAS GREB1L TMEM214 NOLC1 SLC43A3 INPP4A
RHOA VSIR ZDHHC23 UBE2E2 HERC6 LILRB4 CCDC24 SEC61B BSPRY CAPZB TIFA TPX2 MON1B VGLL2 CORO1C CDK18 PPP2R1B YARS1 PGK1 CMA1 KALRN CAMK4 OAS3 PRRC1 HPS3
COX18 YY2 FMNL3 CTSO SLX4 PRKD3 EZR IL17RE CGN SPTB SLC25A44 GLT8D1 COG3 CCNF PAGR1 RGS3 KCTD2 SHPK CHD4 XBP1 IFT57 PDLIM3 AP3S2 CXCR3 EBNA1BP2
USP13 CD74 BLCAP LGI2 EXTL3 INKA1 FERMT1 CD52 USO1 PRELID2 TARS3 MEF2A PAQR8 GRB14 PTPN3 KIAA1671 GANC SEPTIN11 CCDC25 TMEM132E VAPA EMC7 SOCS2 C6orf15 FAM111B
BIRC5 KPNA2 AQP3 CALHM5

Gene set: GSE126463_5_v_3_pomalidomide_human
pom 24h 1 disease multiple myeloma /variation wild type um pomalidomide 24 hours mm.1s human cell line peripheral blood vs aiolos kd disease multiple myeloma /variation knockdown non treated mm.1s human cell line peripheral blood (RummaGEO, )
Study: GSE126463
Link: https://rummageo.com/term-search?q=GSE126463
